Organism: Homo sapiens
Source: KEA3, L1000FWD kinase drug targets library
Content: genes that change under drugs that target the kinase (L1000)

Genes (425):
LRP1, SPTBN1, SLC5A3, APOA1, PTP4A1, RAD21, PCNP, FYCO1, ANKRD10, FUT4, PGK1, HOPX, GPX7, WIPI1, RABEP2, RCN2, HSPA1A, CAMP, SLC7A11, GTF2E2, PTK7, PPIG, CD164, MMP12, MAL,
TNS3, CDH6, ZBTB35, MYO1B, TPM2, RUNX1T1, CEACAM8, ITGAE, RAP1GAP, WNT5A, KRT1, JUNB, BACH2, IMPDH1, ABHD4, XCL1, MMP7, HTATIP2, MDM2, CTSF, MPHOSPH8, SELL, CADM1, SPINT2, FOXF2,
DDOST, ENPP1, TFRC, APOC2, UCP2, CES1, ATF3, PRKD3, MRPS10, BASP1, GRWD1, COL1A2, FOLR1, KPNA6, DCAF6, ST6GAL1, CD300A, MARCHF3, NIPSNAP2, SLC75A1, ID2, VCAM1, LYPD1, GAS1, TMEM14B,
MBNL2, RHOB, TNNC2, PDGFD, KLF10, CDC42, WDR1, TKTL1, AEBP1, TRIB2, FOXF1, TRD, ATXN7L3B, DCT, LPAR1, SCGB1D2, NFKB2, KAT6B, HHEX, CRABP2, MARCKSL1, NUDT9, FKBP11, SLN, EIF2S3,
PTGES, SOD2, CHMP4A, CXCL14, BTG2, LMO2, PCSK1, PKN2, SERPINF1, SPDEF, NFATC1, SRSF6, CD163, RBM3, RREB1, ACADL, TPBG, PLXNC1, NOS3, KLF2, CCL22, LAMA2, MREG, KRT6B, ANKRD36B,
MS4A3, AGO3, ID3, CCT6A, DDX10, NPR3, KRT15, ASPA, BMI1, COL9A3, MYO5C, CLU, ATP2A3, ATP5MF, H1-0, RAD51C, LTF, CHST15, TCL1A, SSR1, RAD23B, GNB1, SCGB2A1, IER5, TACSTD2,
PRRG1, CDKN2A, KLF5, CDC20, DACT1, SERPINA1, CD24, MPO, PJA1, RBP1, CELSR2, DSE, RBP4, MAFB, SCRN1, UBR5, ARMCX2, MXRA5, UTP14A, SHTN1, CALU, HGF, SH3YL1, LGALS1, RNASE1,
SCAND1, MICB, TPR, GREB1, MLPH, NADK, IL13RA2, HOXC10, HNRNPL, LAPTM4B, PLXNA1, ADGRG2, COBL, SLC47A1, SPON1, PTN, MANF, DMD, PRKCH, SON, SPR, PFKL, ACTR2, FBLN1, KRT8,
SRSF5, ASRGL1, BLNK, SERPINE1, IL6ST, FKBP10, CEACAM6, SORBS2, TPD52L2, DUSP1, ATP8A2, NEFH, ABCC1, TGFBR2, TBC1D4, ST3GAL6, CYP4B1, AQP3, SF1, CD44, FXYD5, RGS1, PTER, TNNT1, ELMO1,
NAA50, MNDA, SOX4, TERF1, THBS1, SH2B3, LEPROTL1, AGR2, MX1, HLA-DQB1, PRKAR1A, FBP1, SPEN, CDC25A, CLEC2B, TFPI, RHOBTB3, DCLK1, SAR1A, DDAH1, KDM5A, IFRD1, DPY19L2P2, MUC5B, PIK3R1,
IFI27, OXTR, GLO1, SMC4, DCN, SEL1L3, RRP1B, TCF4, STS, FOXO1, SPRY1, FGFR3, MUC1, PDE4B, A2M, LRIG1, F2RL1, TWIST1, SORBS1, EDN1, ABCG1, SLC25A13, L1CAM, MCL1, ECI2,
COL1A1, SOX2, DACH1, PLBD1, S100A12, GSDMB, PLEC, OFD1, HSP90B1, DMTF1, CYFIP2, MAFF, PTGS1, SPON2, TEAD3, RELB, H2BC5, CALM1, APPBP2, LPL, DEFA4, CLSTN1, LAMP1, SPINK1, NAGK,
CFLAR, TDO2, FA2H, GET1, ATP6V1D, CYP1B1, QKI, RPS27L, COL3A1, CAMK2N1, ZC3H14, TMPRSS3, SDHC, CTSB, FCGBP, PAM, ALDH4A1, CTSK, GULP1, DICER1, STAR, LYPLA1, SFRP1, GK, PTPRO,
TMEM45A, SLC5A6, CLEC7A, LXN, VKORC1, TRDV3, MTA1, NR4A3, AKAP12, TFF1, PLP1, NOTCH1, TAGLN2, ETV1, YME1L1, TOMM20, DEFB1, MX2, MIS18BP1, SCN3A, FBXO9, STUB1, CCL2, THSD7A, IGL,
SMC1A, OAT, FKBP9, LDLR, PTGER3, CHIC2, PSPH, APH1A, IGFBP6, KCNJ2, KRT7, WFS1, SLC6A14, CRIP1, HPGD, SFRP4, SSBP2, LGR5, HOOK2, NPIPB3, TENT5A, ARMCX1, EDNRB, CCNG2, CA12,
TRIM37, CAP2, OXCT1, SNRNP70, SYNE3, ITGB1BP1, DEK, HSPH1, ABCB6, PPP1CB, NFE2L2, JAG1, PVALB, CFH, DEFA5, H2AC25, CDK5R1, ERBB3, FN1, EMP1, SPARC, CTH, FOS, CASK, TNNI2,
MOXD1, CHN2, MTF2, SCGB2A2, IFITM1, ALDH1A1, HLA-DQA1, SCNN1A, CD302, APOC3, CTSH, NFIB, MLC1, PDLIM5, HS2ST1, TUBB2A, NID2, S100P, PSD3, ZC3H15, MSH6, TESC, GLUL, CNOT4, BGN

Set: FGFR1.FGFR2.FGFR3.FGFR4.FLT1.FLT4.KDR.PDGFRA.PDGFRB CPC014 ASC 24H:BRD-K97764662-001-07-4:10
